# C4orf3

Organism: Homo sapiens
Source: CM4AI KOLF21J CRISPRi Gene Perturbation Atlas, Harmonizome

Up-regulated genes (257):
AADACL4, ABL1, ACADL, ACOD1, ACSL4, ADAP1, ADGRG3, AFM, AK9, AKR1C2, AKR1E2, ALOX15B, ALS2, AMPD3, ANGPTL5, ANGPTL7, APOA5, APOC2, ARHGEF4, ARL11, ASB4, ASCL5, ASTL, ATP10B, ATP2B3,
ATP6V1G2, B4GALNT1, BEX3, BLNK, BPIFB4, BTG4, C17orf113, C1QTNF8, C8orf74, CACNG3, CCDC92, CCDC9B, CCL25, CD1D, CD300A, CD53, CD69, CD79A, CDK2AP1, CEACAM5, CHD5, CHRD, CHRND, CIMIP2C, CIROZ,
CLCA4, CLEC4C, CLTA, COL9A2, CRH, CRYBB3, CRYGA, CRYZL1, CSAG3, CSNK2A3, CTF1, CTRB1, CTRC, CXorf58, CYP2D6, DDIT3, DEFB124, DLX2, DNAJC12, DPCD, DRD3, DUOXA1, DUSP15, DUSP8, EPB42,
EPOP, ERMN, ERV3-1-ZNF117, FAM222A, FBXO5, FNDC9, FPR3, FRK, FUT3, GBA2, GGACT, GHSR, GIMAP4, GJA5, GJC2, GLYATL1B, GMNC, GOLGA8R, GPHN, GPR146, GPR61, GPR83, GPS1, GRAP, GRXCR2,
H1-10, H3C14, HMGB1, HMX3, HPX, IFT88, IL17REL, IL31RA, IP6K3, ITGAD, KCNJ4, KIF1A, KIFC3, KLK6, KMT2B, LITAFD, LMLN, LOC102723971, LOC107986837, LOC124900192, LRRC24, LTB, LTC4S, LY6S, LY96,
MAGEA2B, MAPK11, MEIKIN, MFSD2A, MLIP, MOS, MOV10L1, MPL, MS4A6E, MYL10, NAPSA, NEMP2, NFE2, NHSL1, NLRP8, NT5DC4, NTF4, NUB1, OLIG3, OR10A6, OR1L8, OR2A1, OR56A4, OTC, OTUD6A,
OXT, P2RX2, P2RY13, PABPC1L2A, PANK3, PAX7, PCDHA3, PCDHB4, PCDHGB1, PCED1A, PGBDF, PHOSPHO1, PIWIL3, POLR2J2, POTEF, POU2F1, POU4F1, PPP1R3F, PRR7, PRSS21, PRSS22, PSCA, RAET1E, RAX, RFPL2,
RGS7, RPL11, RRAGA, RSRC1, SCIMP, SELPLG, SERPINB3, SERPINB8, SIDT1, SIM1, SLC18A2, SLC22A8, SLC23A3, SLC26A7, SLC45A2, SLC5A9, SLCO2B1, SLITRK2, SMIM36, SMTN, SNRPB, SNX24, SOST, SP100, SP6,
SPAG6, SPDYE11, SPI1, SRMS, SRRD, ST8SIA4, STING1, STOML1, SYT17, TACR2, TAS2R19, TBC1D28, TCAF2, TEKT5, TEX26, TFAP2A, TIMD4, TLE6, TM4SF19, TMEM100, TMEM205, TMEM71, TMIGD2, TNFSF4, TNNI2,
TNR, TPPP2, TPRX1, TRIM47, TRIM72, TSSK1B, TTC22, UBE2M, UNC45B, USH1G, USP26, VAX2, VGLL3, VPS36, VWC2L, WFDC9, WNK2, WNT7A, XKR3, XKR4, ZACN, ZAP70, ZC3H11C, ZEB2, ZIC4,
ZMYND15, ZNF257, ZNF436, ZNF667, ZNF703, ZNF705A, ZNF845
